Dimethyl fumarate_hTERT-HPNE
Homo sapiens, Harmonizome dataset Tahoe Therapeutics Tahoe 100M Perturbation Atlas

Dimethyl fumarate perturbation in hTERT-HPNE cell line (Tahoe Therapeutics)

Set type: drug perturbation
Association: gene-drug perturbation associations by differential expression of gene following drug perturbation
Measurement: gene expression by RNA-seq

Increased expression (100):
COL6A3, FN1, SERPINE1, MYH9, MYO10, ADGRB3, FNDC3B, TRIO, GBE1, NAV1, COL6A2, COL6A1, FAM13A, CD44, COL1A1, ITGB1, PDE4D, MMAB, MSN, KCNMA1, NALF1, ATP13A3, RUNX1, PPFIBP1, GLIS3,
DST, P4HB, EXT1, HSP90AB1, TGFBI, SIPA1L3, ELL2, ENO1, MAP4K4, LOXL2, COL1A2, NAV2, SEPTIN9, SOD2, HIPK2, CALU, ADAMTS12, UACA, FLNA, SMAD3, CD59, FRMD6, SLC6A6, PLOD2, VEGFA,
PABPC1, JARID2, PITPNC1, PICALM, SPARC, ANXA5, REV3L, DSCAM, SETD5, ETS1, COL5A2, GOLGA4, MYOF, OXR1, ROBO2, ANO6, FBN1, SGIP1, RAI14, TNS1, NDRG1, NBAS, UBA6, ABCA1, ZFAND3,
ARHGAP21, SPTBN1, SEPTIN11, YWHAZ, ASPH, EEF2, LIMS1, TPM3, MCL1, AKT3, MED13L, COL4A2, PALM2AKAP2, ASCC3, TIMP2, LTBP1, NR3C1, COL4A1, TFPI, LAMC1, MICAL2, SRRM2, RTN4, VEGFC, ASAP1

Decreased expression (100):
- GAPDH (glyceraldehyde-3-phosphate dehydrogenase)
- HSPA5 (heat shock protein family A (Hsp70) member 5)
- TMSB10 (thymosin beta 10)
- VIM (vimentin)
- FTL (ferritin light chain)
- INHBA (inhibin subunit beta A)
- PTMA (prothymosin alpha)
- MT2A (metallothionein 2A)
- B2M (beta-2-microglobulin)
- TPT1 (tumor protein, translationally-controlled 1)
- RPL34 (ribosomal protein L34)
- HLA-B (major histocompatibility complex, class I, B)
- RPS6 (ribosomal protein S6)
- EIF1 (eukaryotic translation initiation factor 1)
- STC1 (stanniocalcin 1)
- RPL35A (ribosomal protein L35a)
- CAVIN1 (caveolae associated protein 1)
- RPLP1 (ribosomal protein lateral stalk subunit P1)
- RPL12 (ribosomal protein L12)
- RPL23 (ribosomal protein L23)
- RPS19 (ribosomal protein S19)
- TFPI2 (tissue factor pathway inhibitor 2)
- RPS8 (ribosomal protein S8)
- RPS3 (ribosomal protein S3)
- RPL36 (ribosomal protein L36)
- HSP90B1 (heat shock protein 90 beta family member 1)
- LGALS1 (galectin 1)
- RPL9 (ribosomal protein L9)
- RPLP2 (ribosomal protein lateral stalk subunit P2)
- RPL11 (ribosomal protein L11)
- RPL38 (ribosomal protein L38)
- ADM (adrenomedullin)
- RPL28 (ribosomal protein L28)
- RPS23 (ribosomal protein S23)
- RPL31 (ribosomal protein L31)
- RPS29 (ribosomal protein S29)
- RPL37A (ribosomal protein L37a)
- MARCKS (myristoylated alanine rich protein kinase C substrate)
- RPS24 (ribosomal protein S24)
- CALR (calreticulin)
- IER3 (immediate early response 3)
- RPS13 (ribosomal protein S13)
- TMEM158 (transmembrane protein 158)
- RPS27A (ribosomal protein S27a)
- CALM1 (calmodulin 1)
- RPL19 (ribosomal protein L19)
- INTS6 (integrator complex subunit 6)
- IFI6 (interferon alpha inducible protein 6)
- RPS25 (ribosomal protein S25)
- CD63 (CD63 molecule)
- S100A9 (S100 calcium binding protein A9)
- RPS17 (ribosomal protein S17)
- RPS11 (ribosomal protein S11)
- GK (glycerol kinase)
- RPL7 (ribosomal protein L7)
- RPS27 (ribosomal protein S27)
- RPL26 (ribosomal protein L26)
- RPL32 (ribosomal protein L32)
- GNAS (GNAS complex locus)
- RPL37 (ribosomal protein L37)
- ATP1B3 (ATPase Na+/K+ transporting subunit beta 3)
- PNRC1 (proline rich nuclear receptor coactivator 1)
- ARL6IP1 (ARL6 interacting reticulophagy regulator 1)
- RHOQ (ras homolog family member Q)
- LMAN1 (lectin, mannose binding 1)
- SRGN (serglycin)
- UQCRB (ubiquinol-cytochrome c reductase binding protein)
- DNER (delta/notch like EGF repeat containing)
- RPL18 (ribosomal protein L18)
- RPS21 (ribosomal protein S21)
- WSB1 (WD repeat and SOCS box containing 1)
- VCL (vinculin)
- TM4SF1 (transmembrane 4 L six family member 1)
- RPS16 (ribosomal protein S16)
- RPS14 (ribosomal protein S14)
- RPS5 (ribosomal protein S5)
- RACK1 (receptor for activated C kinase 1)
- RPL8 (ribosomal protein L8)
- RPS12 (ribosomal protein S12)
- MMP1 (matrix metallopeptidase 1)
- RPL30 (ribosomal protein L30)
- NR2F2 (nuclear receptor subfamily 2 group F member 2)
- IGFBP7 (insulin like growth factor binding protein 7)
- TOMM20 (translocase of outer mitochondrial membrane 20)
- STARD13 (StAR related lipid transfer domain containing 13)
- SLC25A36 (solute carrier family 25 member 36)
- RPL36A (ribosomal protein L36a)
- S100A6 (S100 calcium binding protein A6)
- ID3 (inhibitor of DNA binding 3)
- CCND1 (cyclin D1)
- IFITM2 (interferon induced transmembrane protein 2)
- ASTN2 (astrotactin 2)
- RPL36AL (ribosomal protein L36a like)
- RPL17-C18orf32 (RPL17-C18orf32 readthrough)
- IFI16 (interferon gamma inducible protein 16)
- H3-3B (H3.3 histone B)
- SERF2 (small EDRK-rich factor 2)
- RPL5 (ribosomal protein L5)
- NPTX1 (neuronal pentraxin 1)
- IFITM3 (interferon induced transmembrane protein 3)
